Organism: Homo sapiens
Source: Enrichr library Sciplex Drug Perturbation Signatures 2025
Set type: genes differentially expressed after treatment with a drug or compound
Resource: https://jaspar.elixir.no/

Up-regulated or higher (499):
ABHD17B, ACO2, ACTG1, ACTN1, ACTN4, ACVR1, ADAM17, ADAM9, AGAP1, AHCTF1, AHSA1, AKAP8, AKR1B10, AKR1C2, ALDH1A1, ALDH3A1, ALG8, AMMECR1, ANKRD17, ANLN, ANO6, ANP32A, ANP32B, AP2B1, APLP2,
ARMH3, ASPH, ASPM, ASXL2, ATAD5, ATF6, ATG10, ATG7, ATP2B1, ATRN, ATXN7, B3GALNT2, BARD1, BAZ1A, BBX, BCAP31, BCAR3, BDP1, BEX3, BIRC6, BRCA1, BRD3, BRI3BP, CADM1, CADM2,
CALR, CAMK2D, CAP1, CARMIL1, CD164, CD2AP, CD81, CDC25C, CDC37L1, CDCA7, CDK13, CEACAM6, CEBPZ, CELSR1, CEMIP, CENPE, CENPF, CENPO, CEP112, CEP128, CEP192, CHCHD3, CHD9, CIP2A, CLASP2,
CLDN2, CLPTM1, CLYBL, CMIP, CMTM6, CNKSR3, CNNM1, CNOT1, COA1, COBL, COG7, COG8, COL5A2, COX6B1, COX8A, CPSF4, CREB1, CSE1L, CSGALNACT1, CSPP1, CUTA, CWC25, CWF19L2, CYP24A1, CYRIB,
DAXX, DCAF1, DCBLD2, DDX56, DENND1A, DHDDS, DHX34, DHX36, DHX9, DIS3L2, DKK1, DNAJC5, DNMT1, DOCK5, DSPP, DTX2, DUT, E2F7, EGLN1, EHD1, EIF4H, EIF5AL1, EIPR1, ELK4, ELMO1,
ELOVL6, ELP3, ENO1, EP400, EPHB2, EPS15, ERBIN, ERC1, ERCC6L2, ERGIC2, ESCO1, ETFB, EVA1C, EVL, FADS2, FAM216A, FANCC, FARP1, FARSA, FASN, FBXW8, FCHSD2, FILIP1, FKBP1A, FKBP2,
FLNA, FRMD5, FRYL, FTL, GABRB3, GALNT15, GATAD2B, GFOD1, GFRA1, GGT1, GIGYF2, GMDS, GNAQ, GNPDA1, GPAA1, GPBP1L1, GRB2, GRIN2B, GSK3B, GTF2IRD1, GULP1, H3-3B, HACD3, HADHA, HADHB,
HECW1, HELLS, HERC2, HJURP, HKDC1, HNF1A, HNRNPC, HNRNPU, HNRNPUL1, HPRT1, HSP90AA1, HSP90AB1, HSPD1, IGF1R, IGF2BP1, IGFBP4, IGSF11, IKBKB, IMMP2L, INF2, INPP4A, IQCB1, IQGAP1, IQGAP2, ITFG1,
ITGA6, ITPA, JAG1, KANK1, KDELR1, KDM1A, KDM1B, KIAA0319L, KIAA0930, KIAA1958, KIDINS220, KIF13A, KIF21A, KIFC3, KMT2E, KPNA2, KPNA3, KRT18, KRT8, KRT81, KTN1, LARS2, LCLAT1, LDHA, LIMS1,
LMBR1, LNPEP, LRIF1, LRIG1, LRP6, LRRFIP1, LSM14A, LURAP1L, LUZP1, MAGI1, MAML3, MAP1B, MAP3K20, MAP7, MARK3, MAST2, MASTL, MCFD2, MED13L, MED9, METTL15, MGST1, MGST3, MICAL3, MISP,
MKI67, MLLT3, MORC4, MPG, MRPL51, MRPS18B, MSH6, MSN, MTBP, MTF2, MUSK, MYCBP2, MYH10, MYH9, MYO10, MYO19, MYO1E, MYO5C, NAB1, NAP1L1, NBAS, NCAPD2, NCAPG2, NCAPH, NFYC,
NHSL1, NOL10, NOL11, NONO, NOP56, NOTCH2, NOTCH3, NPM1, NRCAM, NRIP1, NSD1, NUCB2, NUCKS1, NUDC, NUMB, NUP214, NXPE3, ORC5, P3H4, PACSIN2, PAFAH1B1, PALS2, PARD3, PARG, PARN,
PBK, PBX3, PCLAF, PCMT1, PCOLCE2, PDE4B, PDE4D, PDE7B, PDIA3, PDLIM5, PDS5B, PDZD8, PHB1, PITPNC1, PKP4, PLCE1, PLCH1, PLEC, PLEKHA5, PLOD1, PNN, POLK, PON3, POU2F1, PPM1L,
PPP1R12B, PPP2R5C, PPP3CA, PPP5C, PRAG1, PRIM2, PRKCE, PRKDC, PRR11, PRRC2C, PSD3, PSMB5, PSMB7, PSMC5, PSMD1, PSMF1, PTMA, PTMS, PTPN11, PTPN18, PYGB, RAB33B, RAD51B, RAD54B, RAN,
RBBP6, RBFOX2, RBL1, RCL1, RCN1, RFWD3, RHBDD1, RHOBTB1, RHOT1, RILPL1, RNF10, RNGTT, RPAIN, RPL13A, RPL15, RPL18, RPL22, RPL23A, RPLP2, RPS12, RPS2, RPS27A, RPS4X, RPS7, RREB1,
RRM2, RSL24D1, RSRC1, SCAPER, SCLT1, SCML2, SDHA, SDHB, SEC62, SEMA3E, SENP1, SERPINA2, SET, SF3A3, SFSWAP, SFXN1, SH3RF1, SHKBP1, SIGMAR1, SIPA1L2, SIPA1L3, SKP1, SLC16A1, SLC25A16, SLC27A1,
SLC35D2, SLC39A11, SLC4A2, SLX4IP, SMARCA4, SMC3, SMC4, SMC6, SMIM7, SNAPC1, SNRNP70, SNX17, SOCS4, SOD1, SPAG16, SPATS2, SPTBN1, SRBD1, SRGAP1, SRPK1, SRRM2, ST6GAL2, STK4, STOX2, STRN3,
STT3B, STXBP1, STXBP4, SUCLG2, SUGP2, SYCP2, SYNCRIP, SYNRG, TASP1, TBC1D16, TBC1D5, TCF12, TESC, TFDP2, TGFBI, THSD4, TIAM1, TJP1, TKT, TLN1, TMCO1, TMED8, TMPRSS4, TMSB10, TNFAIP8,
TNFRSF10A, TOMM70, TOP2A, TPI1, TPR, TRAF5, TRIP4, TUBA1B, TUBB, TUBB4B, TUBGCP2, UACA, UBA2, UBA52, UBAC1, UBE2E3, UBE2I, UCK2, UGGT2, UNC5D, USP37, USP40, USP42, VARS1, VCP,
VIM, VPS13B, VPS29, VPS45, VTI1A, WAPL, WDR45B, WDR73, WIPF2, WNK1, WWOX, XRCC5, YLPM1, ZC3H13, ZDHHC13, ZDHHC20, ZFAND5, ZFYVE9, ZMYND8, ZNF148, ZNF292, ZNF335, ZNF367, ZNF618

Down-regulated or lower (500):
ABCC1, ABCC2, ABCC3, ABCC4, ABHD2, ABI2, ABL2, ABTB3, ACACA, ACAD10, ADAM10, ADAMTS10, ADAR, ADNP, AFF4, AHCYL2, AHNAK2, AKAP10, AKAP12, AKAP13, AKAP9, AKR1C1, ALCAM, ANAPC16, ANAPC5,
ANK3, ANKRD44, ANKRD52, ANXA4, AOPEP, AP2A2, APP, APPBP2, ARFGEF1, ARFGEF2, ARHGAP1, ARHGAP17, ARHGAP24, ARHGAP26, ARHGAP5, ARHGEF2, ARHGEF3, ARID4B, ARIH1, ARL15, ATAD1, ATAD2B, ATP1B1, ATP6V0E1, ATXN3,
AVL9, AVPI1, B4GALT1, BAIAP2L1, BCL2L1, BICC1, BLVRB, BMPR1A, BMPR1B, BMPR2, BNC2, BOD1L1, BRAF, BRD4, BUD23, C2CD3, CA12, CACNA1D, CAMK1D, CAMTA1, CAPN2, CAPNS1, CBFB, CCNY, CD46,
CD55, CD59, CDC42EP4, CDC73, CDK17, CDK19, CDYL, CEMIP2, CENPP, CEP170, CHD4, CHORDC1, CIAO2A, CLIP2, CLIP4, CLSTN1, CLU, CNKSR2, CNNM2, CNOT6L, CNTN1, CNTNAP3B, COBLL1, COL18A1, CP,
CPEB2, CPNE4, CREM, CRLF3, CRTC3, CSNK2A2, CTNNA1, CUEDC1, CUL3, CUX1, CYB5B, CYSTM1, CYTH3, DAPK1, DCDC2, DHRS3, DHTKD1, DLG1, DNAAF9, DOP1B, DSG2, DTNB, DUSP5, DYM, ECI1,
ECT2, EEF2, EFNA5, EIF2S3, ELF3, ELL2, ELOF1, ENSA, ENTPD5, EPB41, EPS8, ERC2, ERN1, ESYT2, ETF1, ETNK1, EVI5, EZR, FA2H, FAM219A, FAM222B, FBXL17, FBXO11, FBXO28, FBXO34,
FBXO42, FBXW11, FCGBP, FER, FGA, FGG, FHIT, FLVCR1, FN1, FNBP4, FNDC3B, FOSL1, FOXK1, FZR1, GALNT10, GART, GBE1, GCN1, GFPT1, GIPC1, GOLGB1, GPCPD1, GPRC5A, GPX2, GRID1,
GRIN2D, GSE1, GSR, HERC1, HIF1A, HIP1, HM13, HNRNPL, HOOK3, HSPB1, IDH1, IFT43, IFT88, IGF2BP3, INTS7, INTS8, INTS9, IQCJ-SCHIP1, ITCH, ITGA3, ITGB4, ITGB5, ITPR2, JAK1, JMJD1C,
JUP, KDM4C, KHDRBS1, KIAA1671, KIF1B, KLF12, KLF3, KLHDC10, KMT2A, KPNA6, LANCL1, LATS2, LDLR, LGR4, LIMCH1, LITAF, LPGAT1, LPP, LRP10, LRRFIP2, LTAP1, LTBP1, LUC7L3, MACF1, MACROD1,
MACROD2, MAGI2, MAP3K14, MAP4, MARCHF5, MBD5, MCCC2, MCM9, MCPH1, MCU, MDM2, MECP2, MEF2A, MESD, MGAT5, MKLN1, MLPH, MMD, MORF4L1, MORF4L2, MPP3, MPRIP, MRPS27, MRTFA, MSI2,
MTDH, MUC5AC, MVP, MYO1D, MYO9A, N4BP2L2, NBEA, NCOA3, NDRG3, NEBL, NECTIN2, NEDD4, NF1, NFAT5, NFATC2IP, NFATC3, NFE2L2, NFIA, NFX1, NOP58, NR1D2, NR2C1, NR4A2, NRAS, NRG1,
NRP1, NSD3, NSUN6, NT5C2, NUCB1, NUFIP2, NUMA1, NUP98, OPHN1, OSBPL8, OSGIN2, P2RX4, P4HA1, P4HB, PARD3B, PCDH9, PCDHB16, PCNX1, PCNX2, PDIA6, PELI1, PER2, PGRMC2, PHACTR2, PHF3,
PHGDH, PHLPP1, PIBF1, PICALM, PIP5K1A, PLA2G4A, PLAUR, PLEKHH2, PLIN3, PLOD2, PLPP1, PNKP, POGZ, PPARA, PPHLN1, PPP2R2C, PPP2R5E, PPP4R3B, PPP6R2, PRKCI, PRKCSH, PRPF31, PRPF8, PRXL2A, PTAR1,
PTGES2, PTGR1, PTP4A1, PTPN12, PTPRJ, PTPRM, PUM2, RAB10, RAB1A, RAB6A, RAB7A, RABGAP1L, RALGAPA1, RALY, RAP1B, RAPGEF1, RARRES1, RASSF3, RASSF8, RBFOX3, RBPMS, RCOR1, REV1, RHOF, RHPN2,
RICTOR, RIN2, RNASE1, RNASE12, RNF13, RNF145, RNF149, RNF19A, RNF216, RNF24, ROCK2, RPL28, RPL8, RPN1, RPS19, RPS21, RPS3, RPS6KB1, RRBP1, SAMD8, SARAF, SCD, SDCCAG8, SEC24D, SEC31A,
SEC63, SEPTIN6, SERPINB6, SESTD1, SETD2, SEZ6L2, SF3B1, SFTPA2, SGO2, SHTN1, SIL1, SINHCAF, SKA2, SLC16A3, SLC38A7, SLC7A11, SLC7A5, SLMAP, SLTM, SMAD2, SMAD5, SMG6, SMIM44, SMOX, SMURF2,
SMYD3, SND1, SNW1, SOX13, SPAG9, SPIDR, SPINT2, SPIRE1, SPPL2A, SPPL3, SPRED2, SQSTM1, SREBF1, SREBF2, SRSF4, SSH2, STAM2, STIM2, STRBP, SWAP70, SYAP1, SYNE1, TAB2, TACC2, TANC2,
TAPBP, TASOR, TATDN1, TCP11L1, TDG, TEAD1, TFCP2, TFPI, TGFBR1, THSD7A, TLE5, TLK1, TLK2, TMEM65, TMOD3, TMSB4X, TMTC2, TNFRSF10B, TNRC18, TNRC6B, TNS3, TOM1L2, TOP6BL, TPD52, TPM1,
TPM2, TPM4, TRPM7, TSC22D1, TTC28, TUT4, TXN2, TXNRD1, UBASH3B, UBC, UBE2E2, UBE2G1, UBE2J2, UBE2K, UBE2Q2, UBE2Z, UBR1, UGDH, UQCC1, USP3, USP33, USP36, USP8, USP9X, USP9Y,
UVRAG, UXS1, VCL, VMP1, VPS13C, VTA1, VWA8, WAC, WDR41, WDR70, WIPF1, WSB1, WWC1, WWP1, WWTR1, YWHAQ, ZCCHC10, ZCCHC7, ZFC3H1, ZKSCAN1, ZNF207, ZNF280D, ZNF609, ZNF638, ZNFX1

Gene list: A549 REGORAFENIB 10NM 24H
